Organism: Homo sapiens
Source: Enrichr library LINCS L1000 Chem Pert
Set type: genes differentially expressed after treatment with a drug or compound
Resource: https://clue.io/

Up-regulated or higher (52):
ABHD6, ADAMTS2, ADCY2, ANGPT2, ARL4C, ARRB2, ASL, BABAM2, BCKDHB, C11orf71, CACNA1I, CCKBR, CD320, CDKN2A, CHD8, CHRDL1, CHRNA5, CLN8, COL5A1, CRB1, CSK, CYP3A43, ERC2-IT1, ETHE1, EXT1,
FBXO9, FLNA, FLT1, FOXG1, GCAT, GMFB, GNB5, GRN, GYG2, LDB3, LHCGR, MLN, MOG, MTA1, NCK1, NUP50, P2RY13, PDGFRA, PDLIM4, PGAM1, PSEN1, PTN, RAD50, SEC63, SMARCD2,
SOX11, WASHC5

Down-regulated or lower (56):
- AAK1 (AP2 associated kinase 1)
- ABHD6 (abhydrolase domain containing 6, acylglycerol lipase)
- ACO2 (aconitase 2)
- ACRV1 (acrosomal vesicle protein 1)
- ACTL7A (actin like 7A)
- ADD3 (adducin 3)
- ALDH9A1 (aldehyde dehydrogenase 9 family member A1)
- ALDOA (aldolase, fructose-bisphosphate A)
- APOC4 (apolipoprotein C4)
- APOD (apolipoprotein D)
- APRT (adenine phosphoribosyltransferase)
- ARHGAP25 (Rho GTPase activating protein 25)
- ASGR2 (asialoglycoprotein receptor 2)
- ATAD2 (ATPase family AAA domain containing 2)
- ATXN10 (ataxin 10)
- BARX1 (BARX homeobox 1)
- BEX4 (brain expressed X-linked 4)
- BID (BH3 interacting domain death agonist)
- CASP1 (caspase 1)
- CD3E (CD3 epsilon subunit of T-cell receptor complex)
- CEACAM5 (CEA cell adhesion molecule 5)
- CGREF1 (cell growth regulator with EF-hand domain 1)
- CHMP6 (charged multivesicular body protein 6)
- CLEC1B (C-type lectin domain family 1 member B)
- CMAS (cytidine monophosphate N-acetylneuraminic acid synthetase)
- COL8A1 (collagen type VIII alpha 1 chain)
- DENR (density regulated re-initiation and release factor)
- DHRS2 (dehydrogenase/reductase 2)
- DIAPH2-AS1 (DIAPH2 antisense RNA 1)
- DNAH17 (dynein axonemal heavy chain 17)
- DNAJC9 (DnaJ heat shock protein family (Hsp40) member C9)
- DNASE2 (deoxyribonuclease 2, lysosomal)
- DPYD (dihydropyrimidine dehydrogenase)
- EPB41L1 (erythrocyte membrane protein band 4.1 like 1)
- FBXW10B (F-box and WD repeat domain containing 10B)
- FDFT1 (farnesyl-diphosphate farnesyltransferase 1)
- GJD2 (gap junction protein delta 2)
- HHEX (hematopoietically expressed homeobox)
- HLF (HLF transcription factor, PAR bZIP family member)
- HLTF (helicase like transcription factor)
- KAT8 (lysine acetyltransferase 8)
- MYBL2 (MYB proto-oncogene like 2)
- NAV2 (neuron navigator 2)
- NPY (neuropeptide Y)
- NR3C1 (nuclear receptor subfamily 3 group C member 1)
- PPP2R5D (protein phosphatase 2 regulatory subunit B'delta)
- PSMC6 (proteasome 26S subunit, ATPase 6)
- PVRIG (PVR related immunoglobulin domain containing)
- RAC2 (Rac family small GTPase 2)
- RGS9 (regulator of G protein signaling 9)
- RRN3 (RNA polymerase I transcription factor RRN3)
- SIRT5 (sirtuin 5)
- XPNPEP2 (X-prolyl aminopeptidase 2)
- ZNF148 (zinc finger protein 148)
- ZNF783 (zinc finger protein 783)
- ZNHIT2 (zinc finger HIT-type containing 2)

Gene set: CPC002 HCC515 6H-nylidrin hydrochloride-10.0
